CRCGN016_MCF10A.WT.HP_24H:K03
Homo sapiens, Harmonizome dataset Carcinogenome Chemical Perturbation Carcinogenicity Signatures

phthalamide 11.14 um perturbation at 24 h in MCF10A.WT.HP (Carcinogenome)

Set type: small molecule perturbation
Association: gene-small molecule perturbation associations by differential expression of gene following small molecule perturbation
Measurement: gene expression by L1000 assay

Increased expression (11):
- STK10 (serine/threonine kinase 10)
- DYRK3 (dual specificity tyrosine phosphorylation regulated kinase 3)
- CHMP6 (charged multivesicular body protein 6)
- CCL2 (C-C motif chemokine ligand 2)
- TLR4 (toll like receptor 4)
- ID2 (inhibitor of DNA binding 2)
- TSEN2 (tRNA splicing endonuclease subunit 2)
- MAMLD1 (mastermind like domain containing 1)
- ESM1 (endothelial cell specific molecule 1)
- CXCR4 (C-X-C motif chemokine receptor 4)
- PLEKHJ1 (pleckstrin homology domain containing J1)

Decreased expression (9):
THAP11, KIF14, KDM3A, LAP3, RPS6KA1, CIAPIN1, STUB1, HMG20B, ANO10
